Organism: Homo sapiens
Source: Harmonizome dataset Carcinogenome Chemical Perturbation Carcinogenicity Signatures
Set type: small molecule perturbation
Association: gene-small molecule perturbation associations by differential expression of gene following small molecule perturbation
Measurement: gene expression by L1000 assay

Increased expression (20):
INPP4B, STIMATE, C2CD2, CBR3, MAP7, ILK, ADRB2, IKZF1, P4HTM, BACE2, PPARG, NR1H2, TIMM17B, PSMB8, SSBP2, CHEK2, HLA-DRA, ADAT1, ABHD6, SNX7

Decreased expression (23):
PCNA, HSD17B11, LDHD, ITFG1, OXA1L, FGFR4, ADI1, PRPF4, ZMIZ1, CDKN1B, RGS2, NT5DC2, TXNDC9, CNDP2, TLCD3A, SPAG4, APIP, EIF5, S100G, PPP2R3C, ZNF586, PDHX, GUCY2F

Set: CRCGN014_HEPG2_3H:G07
tiabendazole 40.2 um perturbation at 3 h in HEPG2 (Carcinogenome)
